Gene list: Lysine G9A Glp 2-Mediated GSE46545 1
Species: Mus musculus
Database: Enrichr library RNAseq Automatic GEO Signatures Mouse
Study: GSE46545
Set type: genes differentially expressed between conditions of a GEO RNA-seq study

Up-regulated or higher (250):
1700013H16Rik, 1700024B05Rik, 2210409E12Rik, A2m, Aass, Abcb1a, Abcb1b, Acaa2, Ace, Acp3, Acp6, Acta2, Actb, Adap1, Adgrf5, Aire, Ak1, Alyreffm13, Alyreffm14, Alyreffm15, Alyreffm16, Alyreffm17, Amotl2, Ank2, Anxa1,
Anxa2, App, Arhgap44, Aspa, Asz1, BC067074, Bnip3, Ccn2, Ccno, Cd24a, Cd3e, Cd84, Cdc42ep3, Cdca3, Cited2, Cltb, Cndp2, Cnn2, Cobll1, Coch, Col4a1, Col4a2, Cripto, Crmp1, Crxos,
Cyyr1, D1Pas1, Dazl, Dcdc2c, Ddr2, Ddx60, Dhtkd1, Dhx29, Dmrtc1c1, Dmrtc1c2, Dnajb6, Dnmt3a, Dnmt3b, Dnmt3l, Dpysl3, Efhc2, Egfl6, Eif1ad3, Eif1ad6, Eif1ad7, Eif1ad8, Eif4a3l1, Elobl, Emp1, Epcam,
Fbxo15, Fgf4, Fhod3, Fkbp4, Foxm1, Fstl1, Rufy3, Gabrb3, Gask1b, Gatb, Gca, Gja1, Glrx, Gm12183, Gm13394, Gm14296, Gm17131, Gm21033, GM21293, Gm42927, Gm45038, Gm5989, Gm8730, Gm9625, Gpx3,
Grhl2, Gsn, Gtsf1, Guca1a, Hmga2, Hspb1, Hunk, Id2, Il6st, Itfg2, Jag1, Jam2, Kalrn, Krt18, Krt19, Krt7, Krt8, Lama1, Lama3, Lama5, Lamb1, Laptm5, Ldha, Lgals3, Lrp2,
Magea2, Magea3, Magea5, Magea6, Magea8, Magea9, Marcks, Mdfic, Mtrex, Myh13, Myh3, Myh7, Myl9, Ncam1, Nckap1l, Ndufs4, Neb, Nedd4l, Nell2, Nherf2, Nin, Nlrp4c, Nos1, Nptx2, Nrk,
Nxf3, Nxf7, Obox4-ps28, Pcolce2, Pcsk6, Peg10, Pfkl, Pfkp, Pgrmc1, Pik3r1, Pim2, Pkd2l1, Plagl1, Plekhg1, Plk2, Plpp1, Pnma5, Pnma6e, Podxl, Pramel12, Pramel6, Pramel7, Prkcq, Prmt8, Pros1,
Prps2, Ptms, Ptpn13, Ptprj, Rcsd1, Rhno1, Rhox2a, Rassf4, RP24-351P7.8, Rpl10l, Rpl39l, Rprd1a, Rps18, Rps2, Sall3, Sash1, Scml2, Septin1, Serpine2, Serpinh1, Sh3bgrl2, Sh3d19, Slc16a3, Slc1a1, Slc25a20,
Slc47a1, Slc6a8, Smc1b, Snx18, Spink1, Tagln, Tcea3, Tcfl5, Tcstv2b, Tcstv5a, Tgm2, Tgm3, Tm9sf5, Tmcc3, Tmem132c, Tmem64, Tmem72, Tmem88, Tnfrsf22, Tpi1, Tpm4, Trh, Trim43a, Tspan9, Ttn,
Tuba3a, Tuba3b, Tubb2b, Txlnb, Txnip, Ugp2, Upp1, Usp17la, Usp17lb, Usp17le, Usp26, Usp5, Vim, Vwf, Xlr3a, Xlr3b, Xlr3c, Xlr5b, Zfp428, Zfp488, Zfp981, Zmiz1, Zscan4c, Zscan4f, Zyx

Down-regulated or lower (250):
Aars1 Abce1 Abr Acacb Acbd3 Actr1b Adipor1 Afg3l1 Ahctf1 AI314180 Aldh9a1 Alyref Amz2 Anapc10 Angel2 Ap1g1 Ap1m1 Arl2bp Arpc2 Asnsd1 Atp2b4 Atp6v1b2 Atxn1l AU015836 B3gnt7
Bcl3 Blzf1 Bpnt1 Brd7 Bst2 Bzw1 Camsap2 Capg Capn1 Casp8 Cdc16 Cdc42ep4 Cdr2l Chd3 Cnppd1 Copa Cops8 Cotl1 Cox4i1 Cpsf4l Crispld2 Ctnnal1 Cxxc5 Cyb5b Dars1
Dbi Dcaf15 Dcaf8 Ddx18 Ddx19a Ddx19b Ddx42 Dhodh Dmrt1 Dna2 Dnaja2 Dnpep Dstyk Dtl Dus1l Dusp4 E2f4 Edc4 Ehd3 Ehmt2 Eif2d Eif5b Emc8 Engase Eprs1
Etv4 Exo1 Fabp5 Fanca Fblim1 Fcsk Fgfr1 Fhod1 Fubp1 Fzd7 Galk1 Gcsh Gfpt2 Gjb3 Glg1 Gli1 Gm6368 Gsr H3f3a Heatr3 Hip1 Hmga1b Ilkap Ina Ing5
Inhbb Inpp5d Insyn1 Ints7 Ipo9 Ist1 Ivns1abp Jak3 Kansl3 Kars1 Kif14 Klhl12 Krt42 Lck Dld Lin9 Ly6e Lypla1 Macroh2a1 Map4k4 Mast3 Mcm10 Mcm3 Mcm5 Mcm6
Mettl13 Mobp Mrpl15 Mt1 Mt2 Mtmr7 Ndufs1 Ndufs2 Nek1 Nf2 Nherf1 Nif3l1 Nip7 Nit1 Nmnat2 Nol11 Nop58 Nrdc Nrp2 Nsl1 Nup133 Nup85 Nup93 Oga Orc2
Osgepl1 Padi2 Padi3 Parp1 Parp9 Pclaf Pianp Plpbp Pms1 Pnkd Pola2 Pomk Ppp1r15b Prag1 Prdx2 Prkar1a Prmt7 Prpf3 Prpsap2 Ptch1 Ptch2 Qprt Rab23 Rab27a Rai1
Rai14 Rasgrp2 Rbbp5 Rbm47 Rfwd3 Rims1 Rmnd5b Rpl3-ps1 Rps18-ps6 Rps2-ps10 Sall1 Scmh1 Sde2 Sdk2 Tdh Septin2 Septin9 Sf3b1 Sfrp1 Sgk1 Sh3bp1 Sh3bp4 Shcbp1 Slc25a4 Slc29a1
Slc38a10 Slc7a6 Slc7a6os Smarca5 Smarcd2 Smg7 Sms Socs2 Sptbn2 Srp68 Stard8 Stk16 Synj2 Taf1c Taf5l Tasor2 Tcea1 Tex15 Tfap2c Tfcp2l1 Tfdp1 Timm44 Tma16 Tmbim1 Tmem183a
Tmem184c Tmem237 Tor1aip1 Tor1aip2 Tor3a Tpr Trpa1 Ttll4 Ttyh2 Ubald2 Urb2 Usp10 Usp36 Usp37 Utp4 Utrn Uty Vps35 Vps4b Wdr75 Wwp2 Xrcc5 Zc3h18 Zfp281 Zfp866
